Gene list: Genes Up-Regulated In Corticostriatal Projection Neurons Of R6/2 Vs WT PMID32681824
Species: Mus musculus
Database: Enrichr library HDSigDB Mouse 2021
Study: PMID:32681824
Set type: gene signatures collected for Huntington's disease research
Resource: https://www.hdinhd.org/

Genes (461):
Abca2, Abcb10, Abcc5, Abcd3, Abhd14b, Abhd4, Abl1, Acin1, Acot1, Acot7, Adgra3, Adh5, Afap1l2, Aff3, Afmid, Ahi1, Ahnak, Aig1, Aldh9a1, Ampd2, Ankfy1, Aplp1, Arf4, Arhgap12, Arhgap18,
Arhgef26, Arhgef7, Arid1b, Arl16, Arsb, Asf1b, Asl, Aspm, Atat1, Atf4, Atg7, Atp13a1, Atp6ap1, Aurkc, B2m, Bag2, Bbs1, Bbs7, Bbx, Bcan, Bcas2, Bhlha15, Bicra, Bid, Bnip2,
Brd4, Btbd1, C1qc, Cacng7, Capn10, Capns1, Casd1, Cbr1, Cbx2, Cbx4, Ccar1, Ccn3, Ccno, Cct2, Cct3, Cd200, Cd47, Cd81, Cd99l2, Cdc45, Cdh18, Cdhr1, Cfap184, Cgref1, Chchd2,
Chdh, Chl1, Chmp2a, Chrnb2, Cited2, Cks2, Clcn6, Clip4, Clu, Cnpy4, Cntnap2, Col23a1, Cope, Copz2, Coq3, Cpne6, Crtc2, Csrp1, Cst3, Cstb, Ctps2, Ctsa, Ctsb, Ctsd, Ctsl,
Cyb561d2, Cyb5r1, Cybrd1, Dera, Dgke, Dhx29, Dipk1b, Dis3l, Disp2, Dmp1, Dner, Dpysl5, Dst, Dus2, Dync1i1, Eef1a1, Efr3a, Eif2ak2, Eif3l, Emb, Emc10, Emp1, Endod1, Eno1b, Ep300,
Ern2, Ero1b, Ewsr1, Exosc1, F2r, Fam174a, Fancg, Fbxo4, Fcgr2b, Fgf1, Fhit, Fhl1, Fkbp14, Flad1, Flot1, Fmr1, Foxg1, Fth1, Fus, Fxr1, Fxr2, Gab2, Galnt13, Gap43, Gapdhrt2,
Gclm, Gcsh, Gemin5, Gins2, Gnai2, Gng4, Gosr1, Gpn3, Gprasp2, Grid2, Grina, Grn, Gspt2, H3c13, Hdac5, Heatr1, Hebp2, Hfe, Hibadh, Hic2, Hmgn5, Hnrnpc, Hopx, Hp1bp3, Hsdl2,
Hsf1, Hspb6, Ift22, Il1r1, Impact, Ino80c, Inpp5e, Ip6k1, Irak1, Irak4, Irf9, Iscu, Isoc1, Jmjd6, Kcng1, Kcnn2, Kdm5c, Klf3, Krit1, Krt1, L1cam, Lamp1, Lamp2, Lap3, Laptm4a,
Letm1, Lgals8, Lin28b, Lingo4, Lman2, Lonrf2, Lrfn3, Lrp3, Lrpap1, Lrrc41, Lss, Ltbp4, Luc7l3, Macroh2a1, Maml2, Map3k20, Map3k4, Mapk3, Mapre3, Mast1, Mctp1, Me1, Mecp2, Med16, Med25,
Mfn2, Mmd2, Mocs1, Morn2, Mrm3, Mrpl10, Mrtfa, Msrb2, mt-Atp6, mt-Atp8, mt-Co1, mt-Co2, mt-Co3, mt-Cytb, mt-Nd1, mt-Nd2, mt-Nd3, mt-Nd4, mt-Nd4l, mt-Nd5, mt-Nd6, Mta3, Mtrr, Mylk4, Naa40,
Nbas, Nbdy, Ncoa1, Ncoa2, Ncoa4, Ncor1, Ndc1, Ndufa1, Nek6, Nek7, Nfatc2, Nfya, Nfyc, Nhsl1, Nicn1, Nlrc5, Nnat, Npr2, Nrip3, Nucb1, Nudt21, Nup93, Nxf1, Onecut2, P4ha3,
Pabpc1l, Pabpn1, Paip2, Palb2, Pcbd1, Pcdh10, Pcdh17, Pcdhb19, Pcdhb3, Pcdhga10, Pcdhga4, Pcdhga5, Pcdhgc3, Pcid2, Pde3a, Pde4dip, Pdia3, Pdxdc1, Peg3, Pex10, Pgghg, Pgrmc1, Phc1, Phf1, Phf2,
Pitpnm1, Pkd2, Pkp2, Plagl2, Plce1, Plekhb1, Polr2a, Pou4f1, Ppm1g, Ppp1cc, Ppt1, Prc1, Prdm12, Prdx1, Prepl, Prmt3, Prnp, Prpf19, Prpf38b, Prr11, Prune2, Psap, Psmb1, Psmb5, Psmb8,
Psmd4, Ptprn, Pygo1, Rab2b, Rab9b, Rasgef1b, Rb1cc1, Rbm25, Rbm28, Rbm38, Rcan3, Rdx, Reps1, Rexo4, Rgs13, Rgs19, Rmdn2, Rmi1, Rnasek, Rnf145, Rnpep, Rnpepl1, Rpl23, Rpl3, Rpl7,
Rpl7a, Rps6, Rsad2, Rsph4a, Rspo3, Rsrp1, Rxra, Samd14, Scamp2, Scmh1, Sec11c, Sec23b, Sec24b, Setd6, Sfrp1, Sfxn1, Sgpp2, Sipa1l3, Slain1, Slc25a36, Slc25a38, Slc2a9, Slc31a2, Slc35f1, Slc37a2,
Slc39a6, Slpi, Snhg11, Snx14, Snx4, Snx6, Snx9, Sostdc1, Sox11, Spaca6, Spred3, Srrt, Srsf12, Ssr3, Sst, Stab2, Stam, Stat1, Stip1, Stk24, Stmn2, Sumo3, Susd4, Syde1, Sympk,
Syngr2, Syngr3, Sys1, Taf15, Tal1, Tas1r3, Tcerg1, Tctn1, Tenm3, Terf2ip, Tfcp2l1, Thsd4, Tia1, Tifa, Timm22, Tle5, Tmem255a, Tnfrsf21, Tomm34, Tonsl, Tox2, Tpgs2, Traf3, Trappc5, Trim56,
Triobp, Trmt2b, Trnau1ap, Trnp1, Tspan3, Tspyl4, Ttll12, Txndc15, Tyms, Ubap2l, Ubp1, Unc119, Unc5a, Usp11, Vbp1, Vegfa, Vegfb, Vma22, Vps35l, Washc5, Wdr20, Wdr48, Wdr6, Xpa, Xrcc2,
Xrcc3, Yeats2, Zbtb20, Zbtb4, Zc3hav1, Zcchc12, Zcchc3, Zcchc7, Zdhhc9, Zfas1, Zwint
